Saquinavir_NCI-H661
Homo sapiens, Harmonizome dataset Tahoe Therapeutics Tahoe 100M Perturbation Atlas

Saquinavir perturbation in NCI-H661 cell line (Tahoe Therapeutics)

Set type: drug perturbation
Association: gene-drug perturbation associations by differential expression of gene following drug perturbation
Measurement: gene expression by RNA-seq

Increased expression (100):
- HDAC9 (histone deacetylase 9)
- TNRC6B (trinucleotide repeat containing adaptor 6B)
- ANKRD33B (ankyrin repeat domain 33B)
- JMJD1C (jumonji domain containing 1C)
- SPAG9 (sperm associated antigen 9)
- DST (dystonin)
- RASAL2 (RAS protein activator like 2)
- KMT2E (lysine methyltransferase 2E (inactive))
- ZC3HAV1 (zinc finger CCCH-type containing, antiviral 1)
- NFAT5 (nuclear factor of activated T cells 5)
- RALGAPA1 (Ral GTPase activating protein catalytic subunit alpha 1)
- FNDC3A (fibronectin type III domain containing 3A)
- RPS6 (ribosomal protein S6)
- PRTG (protogenin)
- LHFPL6 (LHFPL tetraspan subfamily member 6)
- RPS12 (ribosomal protein S12)
- IRF2BP2 (interferon regulatory factor 2 binding protein 2)
- AKAP9 (A-kinase anchoring protein 9)
- B4GALT5 (beta-1,4-galactosyltransferase 5)
- SOX5 (SRY-box transcription factor 5)
- SAMD4A (sterile alpha motif domain containing 4A)
- MACF1 (microtubule actin crosslinking factor 1)
- SEMA3C (semaphorin 3C)
- ATXN2 (ataxin 2)
- FBXO11 (F-box protein 11)
- TAS2R14 (taste 2 receptor member 14)
- RPS8 (ribosomal protein S8)
- USP25 (ubiquitin specific peptidase 25)
- PITPNC1 (phosphatidylinositol transfer protein cytoplasmic 1)
- GOLGB1 (golgin B1)
- TTC3 (tetratricopeptide repeat domain 3)
- PPP1R12A (protein phosphatase 1 regulatory subunit 12A)
- RAPGEF2 (Rap guanine nucleotide exchange factor 2)
- RPS6KC1 (ribosomal protein S6 kinase C1)
- TNKS (tankyrase)
- GPBP1 (GC-rich promoter binding protein 1)
- DDIT4 (DNA damage inducible transcript 4)
- RABGEF1 (RAB guanine nucleotide exchange factor 1)
- MB21D2 (Mab-21 domain containing 2)
- GNPDA1 (glucosamine-6-phosphate deaminase 1)
- AKAP12 (A-kinase anchoring protein 12)
- EFNA5 (ephrin A5)
- WWC2 (WW and C2 domain containing 2)
- MBD5 (methyl-CpG binding domain protein 5)
- SRPK2 (SRSF protein kinase 2)
- SOS1 (SOS Ras/Rac guanine nucleotide exchange factor 1)
- B2M (beta-2-microglobulin)
- RPS3 (ribosomal protein S3)
- IFIH1 (interferon induced with helicase C domain 1)
- CSNK1A1 (casein kinase 1 alpha 1)
- PHIP (PHIP subunit of CUL4-Ring ligase complex)
- KTN1 (kinectin 1)
- CEP350 (centrosomal protein 350)
- NBEAL1 (neurobeachin like 1)
- ZBTB20 (zinc finger and BTB domain containing 20)
- NR6A1 (nuclear receptor subfamily 6 group A member 1)
- VCL (vinculin)
- CDC42BPA (CDC42 binding protein kinase alpha)
- SORBS2 (sorbin and SH3 domain containing 2)
- RPS16 (ribosomal protein S16)
- CCDC88A (coiled-coil and HOOK domain protein 88A)
- RPL35A (ribosomal protein L35a)
- KMT2C (lysine methyltransferase 2C)
- RBM20 (RNA binding motif protein 20)
- COG5 (component of oligomeric golgi complex 5)
- FGF13 (fibroblast growth factor 13)
- CLIP2 (CAP-Gly domain containing linker protein 2)
- YARS1 (tyrosyl-tRNA synthetase 1)
- ANKS1A (ankyrin repeat and sterile alpha motif domain containing 1A)
- LYST (lysosomal trafficking regulator)
- PLEKHA5 (pleckstrin homology domain containing A5)
- ISG15 (ISG15 ubiquitin like modifier)
- PGAP1 (post-GPI attachment to proteins inositol deacylase 1)
- RIGI (RNA sensor RIG-I)
- CTBP2 (C-terminal binding protein 2)
- ZEB2 (zinc finger E-box binding homeobox 2)
- NRIP1 (nuclear receptor interacting protein 1)
- ITSN2 (intersectin 2)
- MAML2 (mastermind like transcriptional coactivator 2)
- ASCC3 (activating signal cointegrator 1 complex subunit 3)
- GARRE1 (granule associated Rac and RHOG effector 1)
- INTS6 (integrator complex subunit 6)
- TPT1 (tumor protein, translationally-controlled 1)
- ROBO2 (roundabout guidance receptor 2)
- ERBIN (erbb2 interacting protein)
- PJA2 (praja ring finger ubiquitin ligase 2)
- HIP1 (huntingtin interacting protein 1)
- RPLP0 (ribosomal protein lateral stalk subunit P0)
- MAP4K3 (mitogen-activated protein kinase kinase kinase kinase 3)
- FMNL2 (formin like 2)
- SMYD3 (SET and MYND domain containing 3)
- BRAF (B-Raf proto-oncogene, serine/threonine kinase)
- PTEN (phosphatase and tensin homolog)
- HIVEP2 (HIVEP zinc finger 2)
- GPHN (gephyrin)
- ZSWIM6 (zinc finger SWIM-type containing 6)
- RSRC2 (arginine and serine rich coiled-coil 2)
- EIF4G3 (eukaryotic translation initiation factor 4 gamma 3)
- MKLN1 (muskelin 1)
- RPL23 (ribosomal protein L23)

Decreased expression (100):
CADM2, COL11A1, CTNNA3, PCLO, GPC3, HSP90AB1, CTNNA2, ITGAV, NRG1, CDH6, PCDH9, THBS1, IMMP2L, ADGRL3, TOP2A, PTMA, EMP1, METAP2, TMSB10, COL5A2, RBMS3, NPM1, AHNAK, MKI67, NUCKS1,
HNRNPA2B1, ERBB4, ADGRV1, LAMC1, PRKDC, HSPD1, POTEF, UACA, CDH10, LRRC4C, HCN1, MAP4, ARHGAP15, SFRP4, ATP5F1B, YWHAE, ROBO1, SLIT2, IQGAP1, CALR, MDK, COLGALT2, HNRNPU, ACTN4, HSP90AA1,
SLC30A8, SEMA3E, TMSB4X, CSMD3, ACTG1, COL1A2, SET, HMCN1, TPX2, UBC, ABCA1, DNAJC5, CCT5, CCDC102B, TUBB, ALDH1A1, NONO, ILF3, EEF2, HNRNPA1, MARCHF6, SLC44A5, HSPA5, USP9X, CKAP5,
THOC2, IGF2R, HMGB2, ZC3H15, PFN1, KHSRP, TEX11, CBX5, PLEKHG4B, VAPA, MTCL1, EPHA3, PDIA4, PABPN1, AP3B1, YWHAZ, CAVIN1, VIM, SUPT5H, ADGRG6, DDX56, ENO1, SYNCRIP, CANX, STRN3
